# BRD-K53932786_2-Dichloromethyl-4-ethylsulfanyl-6-phenyl-[1,3,5]triazine MLS-0208612.0001_MCF7_6.0_h_10.0_um

Organism: Homo sapiens
Source: Harmonizome dataset LINCS L1000 CMAP Signatures of Differentially Expressed Genes for Small Molecules
Set type: small molecule perturbation
Association: gene-small molecule associations by differential expression of gene following small molecule perturbation
Measurement: gene expression by L1000 assay

Increased expression (96):
1060P11.3 ADO AKAP8L AMD1 AREG ASNS ASS1 ATF3 ATF4 BANK1 BRD2 BRD4 CARS1 CCND2 CCNL1 CDKN1A CDKN2AIP CEBPA CEBPG CHAC1 CLC CLU CPA3 CRISP3 CRISPLD2
CXCL14 CXCL8 CYP1A1 CYP1B1 DCN DDIT3 DDIT4 DLX2 DMTF1 DUSP4 FCER1A FHL2 FOSL1 FOSL2 FOXO1 FOXO3 GADD45A GADD45B GADD45G GARS1 HERPUD1 HMOX1 IARS1 IFITM1 IFRD1
IL1R2 IL6R KLF10 KLK10 KYNU LCN2 LDLR LY75 MAPKAPK5 MICAL2 MT1X MYC NFIL3 NUP58 PCK2 PDPK1 PHLDA1 PMAIP1 PPP1R15A PUM3 RHOB RRP8 S100A2 S100P SCYL3
SHMT2 SIK1 SLC12A2 SLC16A6 SLC6A14 SLC7A1 SNX11 TBX3 TCIM TCN1 TIPARP TNFRSF12A TSC22D3 TUFT1 TXNL4B UTP14A VCPKMT VEGFA YARS1 ZNF140 ZNF468

Decreased expression (47):
- ADAM9 (ADAM metallopeptidase domain 9)
- APLP2 (amyloid beta precursor like protein 2)
- ATP6V0E2 (ATPase H+ transporting V0 subunit e2)
- B3GNT1
- BCHE (butyrylcholinesterase)
- CALD1 (caldesmon 1)
- CAV2 (caveolin 2)
- CD53 (CD53 molecule)
- CD58 (CD58 molecule)
- CEACAM1 (CEA cell adhesion molecule 1)
- COL1A2 (collagen type I alpha 2 chain)
- CX3CR1 (C-X3-C motif chemokine receptor 1)
- DHRS1 (dehydrogenase/reductase 1)
- DPYD (dihydropyrimidine dehydrogenase)
- DSTN (destrin, actin depolymerizing factor)
- EFEMP1 (EGF-like fibulin extracellular matrix protein 1)
- EIF5A (eukaryotic translation initiation factor 5A)
- EPN2 (epsin 2)
- FXYD5 (FXYD domain containing ion transport regulator 5)
- GRK5 (G protein-coupled receptor kinase 5)
- HPGD (15-hydroxyprostaglandin dehydrogenase)
- IGHM (immunoglobulin heavy constant mu)
- IQGAP1 (IQ motif containing GTPase activating protein 1)
- KCNMA1 (potassium calcium-activated channel subfamily M alpha 1)
- LAMP1 (lysosome associated membrane protein 1)
- LAPTM5 (lysosomal protein transmembrane 5)
- LGALS3BP (galectin 3 binding protein)
- ME2 (malic enzyme 2)
- MEIS2 (Meis homeobox 2)
- MOB1A (MOB kinase activator 1A)
- NLRP2 (NLR family pyrin domain containing 2)
- PEG10 (paternally expressed 10)
- PLAC8 (placenta associated 8)
- PLK1 (polo like kinase 1)
- PSRC1 (proline and serine rich coiled-coil 1)
- RAPGEF5 (Rap guanine nucleotide exchange factor 5)
- RGS10 (regulator of G protein signaling 10)
- SDC2 (syndecan 2)
- SLC29A1 (solute carrier family 29 member 1 (Augustine blood group))
- SLC39A8 (solute carrier family 39 member 8)
- SORL1 (sortilin related receptor 1)
- SPTBN1 (spectrin beta, non-erythrocytic 1)
- STMN1 (stathmin 1)
- TCF4 (transcription factor 4)
- TNFSF10 (TNF superfamily member 10)
- UCHL1 (ubiquitin C-terminal hydrolase L1)
- ZNF589 (zinc finger protein 589)
